# CPC006 HT29 24H-tyrphostin ag 1478-56.78

Organism: Homo sapiens
Source: Enrichr library LINCS L1000 Chem Pert
Set type: genes differentially expressed after treatment with a drug or compound
Resource: https://clue.io/

Up-regulated or higher (206):
ACAP1, ACP1, ACP2, ACTG1, ACTN2, ADAMTS5, ADCY2, ADCYAP1, ADGRD2, ADH5, AKR1C2, ALDH7A1, ANG, ANP32A, ANXA2P1, ANXA2P2, APOE, ARFGEF1, ARHGEF3, ARID1A, ASGR2, ASPH, ASRGL1, ATF7IP, ATP11B,
ATP6AP2, BARX2, BIRC2, BUB1, C2CD5, C5, CACNA1D, CALM1, CAPN10, CASP1, CAT, CAV2, CAV3, CBFA2T2, CBLL1, CCDC144A, CCL25, CCP110, CCR3, CD40, CDC14A, CDH3, CDHR1, CELSR3, CEP76,
CFH, CFLAR, CFP, CGGBP1, CHIT1, CNKSR1, CNTN1, COLGALT2, COPS7A, COQ8B, CORIN, CORO2B, CORT, COTL1, CPD, CPED1, CREB1, CRTAC1, CSDE1, CTBP2, CXCL10, CYP2J2, CZIB, DAB2, DAG1,
DARS1, DCAF10, DCK, DENND2D, DGLUCY, DIO3, DLEC1, DMRT1, DNAJC6, DNMT3L, DPM2, DSE, DSG1, DST, DTX3, EDEM3, EGF, EI24, EIF3M, ELAC2, ENPEP, ENSA, ENTPD1, EPN2, EPOR,
ERLIN1, ESR2, ETV2, ETV5, EZH1, FAAP100, FABP1, FAM168B, FAM3A, FAM53C, FBN1, FBXL12, FBXW11, FHIP2B, FIG4, FLNA, FLT1, FOXE1, FOXO4, FOXRED2, FRS3, FSCN1, FUS, GABRB3, GAR1,
GATD3, GCFC2, GDI2, GNAS, GPRASP1, GREM2, GRSF1, GRTP1, GSTT1, GTF2F1, GTF2H3, GTSE1, H2AX, H4C1, HBB, HBEGF, HCG9, HCRTR2, HDAC1, HDGFL3, HHEX, HIGD1A, HIGD1B, HIGD2A, HLF,
HMGN4, HNF4G, HS2ST1, JUN, KIF15, KIF5C, KLHDC2, LINC03124, MAIP1, MBNL2, MPC2, MPIG6B, PCK2, PDLIM1, PKP3, PLS1, PLXDC1, PLXNA1, PLXNB1, PMM2, POLE2, PRKAG2, PTGDR, PTK2B, RETREG2,
RFX1, RPA2, RPL31, RPS5, SDHAF3, SIKE1, SLC30A10, SLC38A7, SMC1A, SORBS3, SPACA9, SPATA6, SPN, SPPL2B, SQLE, SSBP2, STIMATE, TIGAR, TKFC, TMEM39B, TPM1, TRAPPC3, TRIM13, TRMO, UNC93B1,
UTP25, VAV3, VEGFD, VWA7, ZNF132, ZWINT

Down-regulated or lower (289):
AAGAB, AAK1, ACAD8, ACOT7, ACRV1, ACSL5, ACTB, ACTR5, ADAM12, ADAM5, ADAMTS2, ADAMTS7, ADCK2, ADCY1, ADCY9, ADGRA2, ADGRE3, ADRB2, AFF1, AGGF1, AHCYL2, AKR1C1, AKTIP, ALAD, ALOX12,
ALOX12B, ALX3, AMD1, AMH, ANKHD1, ANKLE2, ANKRD1, ANKRD12, ANKRD2, ANKRD27, ANKRD36BP2, ANXA3, ANXA5, AP1M2, AP4S1, APAF1, APMAP, APOA1, APP, ARAP3, ARHGAP26, ARHGDIB, ARHGEF10, ARL1, ARMC8,
ARSB, ASB1, ASB8, ASGR1, ASNS, ASTN1, ATP2A3, ATP5MJ, ATP5PB, ATP6V0A1, ATP6V1D, ATP8B4, ATRX, AUH, AURKA, BACH1, BAD, BBS7, BCAR3, BCKDHB, BCL2L10, BCL6, BLCAP, BTD, BTN3A1,
BUB1B, BZW1, C14orf93, C7, CABIN1, CACNA1G, CACNA1I, CACNG1, CACNG2, CADM4, CALHM2, CALU, CAPN3, CAPNS1, CAPRIN1, CAPZA1, CARS2, CASK, CCL18, CCL5, CCL8, CD164, CD47, CD6, CD84,
CD86, CDC123, CDC14A, CDC14B, CDC16, CDC42EP3, CDH18, CDHR5, CDK16, CDKL5, CENPA, CES1, CES3, CETP, CHD9, CHRNA4, CHST3, CIAO3, CIAPIN1, CLCNKB, CLDN11, CLEC5A, CMA1, CNIH1, CNOT4,
CNTLN, COA1, COL4A4, COL4A6, COL5A1, COMMD8, COPS7B, COPS8, COX5B, COX6A1, CR2, CREBZF, CRISP3, CRK, CRYAB, CRYBB1, CTSE, CTTN, CYP1A1, CYP2C9, DAXX, DBN1, DCAF8, DCAKD, DEGS1,
DLX4, DNAJC1, DOCK9, DOT1L, DPF2, DTNA, DUSP3, E2F3, EED, EFCAB11, EFHC1, EGFR, EHMT1, EIF4G1, ELAC1, ELAVL4, ELMO1, EML3, ENOPH1, ENPP1, EPAS1, EPB41L1, EPHA4, EPO, ESRRA,
EXOSC2, FAM13A, FERMT2, FGF18, FGFR2, FGFR3, FLJ11292, FOLH1, FRAT1, FRAT2, FUBP1, FXYD3, FXYD7, GABPB1, GABRG2, GAS7, GFI1B, GK, GMNN, GNAS, GNB3, GORASP2, GPATCH1, GPATCH3, GPLD1,
GPR137, GPX7, GRIA3, GRK3, GRN, GTF2A1, GUCA2B, GUCY1A2, H2AC4, H2AC6, H2AC8, H2AZ2, H2BC5, HAVCR1, HLA-DRA, HMGCS1, HNRNPC, HPCA, HROB, HS6ST1, IDH2, IFFO1, IFRD2, IKBKB, IKBKE,
IL1R1, IMPG1, IQGAP1, ITGB5, JMJD6, KIF14, KIFBP, KIR2DS5, KYAT3, LAGE3, LBR, LDAH, LHCGR, LHX1, LINC01558, LINC01565, LRRC41, LSR, MACF1, MTCL1, MYL9, MYO1F, NALF2, NENF, NOS3,
NR4A3, NRAS, NUP133, OPRM1, OXCT1, P2RY2, PCM1, PECR, PIGF, PIP4K2B, PLCB3, POLG2, PPP1R13B, PRKACA, PRUNE1, PSMD10, PSME2, PTPRC, RAB27A, RALA, RPL39L, RPN1, SACK1E, SATB1, SEC63,
SHC1, SMNDC1, STAT5B, TDRD3, TFDP1, TGFBR2, TIMM17B, TRAM2, TSPAN4, TUBB6, TXNL4B, WASF3, WNT6, ZC2HC1C
